Set: familial hypercholesterolemia DOID-13810 human GSE6054 sample 910
Species: Homo sapiens
Database: Enrichr library Disease Perturbations from GEO
Study: GSE6054
Set type: genes differentially expressed in disease samples or models against controls
Resource: http://www.ncbi.nlm.nih.gov/geo/

Up-regulated or higher (300):
ABHD17A, ACTB, ACTG1, ACTR10, ADA2, AIF1, ALDOA, ANPEP, ANXA2, ANXA3, ARGLU1, ARPC1B, ASGR2, ATP5F1C, ATP5F1E, BAG6, BEX3, BLOC1S1, BRD2, C12orf57, C5AR1, CALHM2, CAMLG, CAP1, CAPN2,
CAPNS1, CCDC92, CCL5, CCR1, CD33, CD4, CD99, CDC42, CDC42SE2, CEBPB, CFL1, CFP, CHST15, CIDEB, CKAP4, CLIC1, CORO1A, COTL1, COX6B1, CREG1, CRIP1, CRYBG1, CSF1R, CSF2RB, CSK,
CST7, CTSA, CTSH, CTSO, CX3CR1, CYB5R3, DBI, DCAF6, DDX39B, DENND4B, DENND5A, DOK3, DUSP1, DYNLL1, DYSF, EFHD2, EGR1, EIF1, EIF3G, EIF3H, EIF3K, EIF4B, ELOB, FCGR1CP, FCN1,
FDFT1, FERMT3, FGD2, FGR, FOS, FXYD5, GAPDH, GBGT1, GMFG, GMIP, GNAS, GNB2, GNG5, GPSM3, GPX4, GRN, GSTO1, H2BC12, H2BC21, H2BC5, H3-3B, H3P6, HACD4, HBD, HBG2,
HBM, HCK, HCLS1, HDGF, HEBP1, HGS, HIGD2A, HK3, HLA-C, HLA-DMB, HLA-DQA1, HLA-DRB4, HLA-DRB6, HNRNPA1P10, HNRNPA3, HSD17B11, HSPA1A, HSPA5, HUWE1, ICAM3, ID2, IER2, IER5, IFFO1, IFI30,
IGHG2, IGSF6, IL17RA, ILK, ITGAL, ITGB2-AS1, JAML, JUNB, JUND, KCTD12, LCN2, LGALS2, LGALS3, LILRA6, LILRB3, LOC100505937, LOC100507025, LOC100510692, LSP1, LY86, LYL1, MALAT1, MAN2B1, MARCKSL1, MCUR1,
MICAL1, MKNK2, MOB3A, MPP1, MRPS21, MSN, MSRB1, MT-CO1, MT-ND3, MT-ND4, MYD88, MYH9, MYO1F, NAGK, NAMPT, NAP1L1, NAPSB, NBPF20, NDUFA1, NDUFA12, NDUFA3, NDUFB9, NDUFV2, NFE2, NPIPB5,
NRGN, NRROS, NT5C3A, OAT, PABPC1, PABPC3, PAPSS1, PDCD10, PDLIM1, PF4V1, PFN1, PGAM1, PHB2, PKD1P1, PKM, PLAC8, PLBD1, PLP2, PLXNB2, PPA1, PPIA, PPM1M, PRAM1, PSMA4, PSME1,
PSMG2, PTDSS1, PTGER2, PTMA, PTMAP5, PTTG1IP, RAB5IF, RAC2, RBP7, RESF1, RFLNB, RGS19, RGS2, RHOG, RNASE2, RNF135, RPL10, RPL12, RPL13A, RPL17, RPL19, RPL23A, RPL26, RPL3, RPL30,
RPL32, RPL36, RPL36A, RPL37, RPL37A, RPL4, RPL41, RPLP0, RPN2, RPS11, RPS15, RPS17, RPS18, RPS20, RPS24, RPS26, RPS3A, RPS4X, RPS7, S100A12, S100A8, S100A9, SASH3, SCO2, SELL,
SEPTIN5, SGK3, SH3BGRL3, SHKBP1, SLC2A6, SQOR, SRP19, SRRM2, SSR2, SYTL1, TAF7, TALDO1, TGFB1, TGFBI, TMEM176A, TMEM176B, TNFRSF1A, TNFRSF1B, TOP1, TPI1, TPT1, TRAPPC8, TRIM58, TSPO, TST,
TUBA1A, TUBA1B, TUBA1C, TUBB2A, TUBB6, TXNDC5, UBA52, UBE2V1, UCP2, UQCRB, UQCRC1, VASP, VCL, VIM, VNN2, VPS28, VPS51, VSIR, WAS, WASHC4, XIST, YWHAB, ZFP36, ZNF385A, ZYX

Down-regulated or lower (300):
ABHD3, ABRACL, ACADVL, ACTR2, ADD3, ALDH1A1, ALOX5AP, ANP32B, ANXA5, AP1S2, APOBEC3A, ARF6, ARHGEF6, ARPC2, ARPC3, ARPC5, ASAH1, ATP5PB, ATP6AP2, ATP6V0B, ATP6V1B2, BTG1, BTN3A2, C6orf62, CA2,
CAB39, CACNA2D3, CAPG, CAPZA1, CAPZA2, CARD16, CASP1, CAT, CAVIN2, CBX3, CCNI, CCR2, CD164, CD302, CD52, CDKN1B, CELF2, CHCHD2, CHURC1, CLU, CNBP, COX7C, COX8A, COXFA4, CPPED1,
CPVL, CSDE1, CSTA, CTSC, CTSS, CXCR4, CYAT1, CYBRD1, DAZAP2, DDX11L2, DEFA3, DNAJA1, DPYSL2, DUSP6, EDEM3, EEF1D, EIF2A, EIF2S3, EIF3CL, EIF4A1, EIF4A2, EVI2A, EVI2B, FAU, FCER1G,
FCGR3A, FOLR3, FTH1, FTH1P5, FTL, GABARAPL2, GIMAP1, GIMAP2, GIMAP4, GLIPR1, GLRX, GNG11, GOLGA8H, GZMB, H2AC6, H3C10, HBA1, HBB, HERPUD1, HEXB, HIF1A, HLA-B, HLA-DMA, HLA-DPA1, HLA-DQB1,
HLA-DRA, HLA-DRB1, HLA-DRB3, HLA-DRB5, HLA-F, HLA-G, HMGB1, HMGB2, HMGN3, HMGN4, HNRNPH1, HNRNPK, HSP90AA1, HSP90AB1, HSPA8, ID2B, IFI44L, IFIT3, IFITM2, IFITM3, IFNGR1, IL10RA, IQGAP2, IRF8, ITGA4,
ITM2B, JCHAIN, KARS1, KMT2E, LAP3, LCP1, LILRA3, LITAF, LOC100131993, LOC100133583, LOC100510495, LOC100510649, LOC727820, LRRC25, LTA4H, LUZP6, LY75, LYZ, MAP3K1, MAP3K7CL, MAX, MBNL1, MCL1, MLH3, MMADHC,
MNDA, MORF4, MORF4L1, MS4A7, MT-CO3, MT-ND2, MX1, MX2, MYL12A, NACA4P, NCF1, NCOA4, NEAT1, NEK7, NORAD, NPC2, NPTN, NR3C1, OAS1, OAZ1, OGFRL1, OSTC, OVOS2P, P2RY13, PCBP1,
PELI1, PNRC1, PPBP, PRDX5, PRDX6, PSAP, PSMA6, PSMB9, PTGDS, PTGES3, RAB31, RAB8A, RASSF2, RASSF3, RBM3, RBM6, RBX1, RCSD1, RGS18, RHOA, RNF11, RNF149, RNPS1, RPA1, RPL10A,
RPL11, RPL13, RPL13AP6, RPL18, RPL18AP3, RPL23, RPL23AP7, RPL27, RPL28, RPL35, RPL36AL, RPL5, RPL6, RPL7, RPL7A, RPL8, RPL9, RPLP2, RPS13, RPS14P3, RPS16, RPS2, RPS21, RPS23, RPS25,
RPS29, RPS3, RPS4Y1, RPS6, RPS8, RPS9, RPSA, RSRP1, RTN3, RTN4, RUFY1, S100A11, S100A6, S100P, SARAF, SAT1, SCP2, SCPEP1, SEC11A, SELENOT, SERINC5, SH3BGRL, SIDT2, SIGLEC10, SIRPB2,
SKP1, SLC25A6, SLC40A1, SMAP2, SMIM26, SNAP23, SNHG6, SNORD89, SNX10, SNX3, SORL1, SPCS1, SULT1A1, SULT1A2, SUMO2, SUMO4, TBCA, TIMP1, TLR8, TM9SF2, TMBIM1, TMBIM6, TMED2, TMEM123, TMEM170B,
TMSB10, TMSB4X, TMX1, TNFAIP8, TNFSF10, TOMM20, TRAM1, TRIM22, TRMT112, TUBA4A, TUBB1, TXNIP, TYROBP, UBC, VCAN, VDAC2, VMP1, WSB1, YBX1, YWHAZ, ZCCHC8, ZFAS1, ZFP36L2, ZNF217, ZNF721
